Set: CPC013 HEPG2 6H-s1249-10.0
Species: Homo sapiens
Database: Enrichr library LINCS L1000 Chem Pert
Set type: genes differentially expressed after treatment with a drug or compound
Resource: https://clue.io/

Up-regulated or higher (120):
- ACOX1 (acyl-CoA oxidase 1)
- ADCY9 (adenylate cyclase 9)
- ALMS1 (ALMS1 centrosome and basal body associated protein)
- AP2B1 (adaptor related protein complex 2 subunit beta 1)
- APOA1 (apolipoprotein A1)
- AQP5 (aquaporin 5)
- ARHGAP19 (Rho GTPase activating protein 19)
- ARHGAP22 (Rho GTPase activating protein 22)
- ARHGDIA (Rho GDP dissociation inhibitor alpha)
- BBIP1 (BBSome interacting protein 1)
- CASQ2 (calsequestrin 2)
- CBLB (Cbl proto-oncogene B)
- CCND2 (cyclin D2)
- CCR1 (C-C motif chemokine receptor 1)
- CDKL3 (cyclin dependent kinase like 3)
- CHMP1A (charged multivesicular body protein 1A)
- CHRNA2 (cholinergic receptor nicotinic alpha 2 subunit)
- CLCNKB (chloride voltage-gated channel Kb)
- CLOCK (clock circadian regulator)
- CNNM3 (cyclin and CBS domain divalent metal cation transport mediator 3)
- COCH (cochlin)
- COPZ1 (coat protein complex I subunit zeta 1)
- CPNE6 (copine 6)
- CROCCP3 (CROCC pseudogene 3)
- DICER1 (dicer 1, ribonuclease III)
- DIMT1 (DIM1 rRNA methyltransferase and ribosome maturation factor)
- DOCK6 (dedicator of cytokinesis 6)
- DPT (dermatopontin)
- DTNA (dystrobrevin alpha)
- DTX2 (deltex E3 ubiquitin ligase 2)
- EID1 (EP300 interacting inhibitor of differentiation 1)
- ELOC (elongin C)
- ENPP1 (ectonucleotide pyrophosphatase/phosphodiesterase 1)
- ERAL1 (Era like 12S mitochondrial rRNA chaperone 1)
- ERBB2 (erb-b2 receptor tyrosine kinase 2)
- FBXO11 (F-box protein 11)
- FEN1 (flap structure-specific endonuclease 1)
- FERMT2 (FERM domain containing kindlin 2)
- FGFR3 (fibroblast growth factor receptor 3)
- GABRP (gamma-aminobutyric acid type A receptor subunit pi)
- GLIPR1 (GLI pathogenesis related 1)
- GNAO1 (G protein subunit alpha o1)
- GORASP2 (golgi reassembly stacking protein 2)
- GZMK (granzyme K)
- HAVCR1 (hepatitis A virus cellular receptor 1)
- HAX1 (HCLS1 associated protein X-1)
- HBB (hemoglobin subunit beta)
- HNF4A (hepatocyte nuclear factor 4 alpha)
- HNMT (histamine N-methyltransferase)
- HR44
- IDS (iduronate 2-sulfatase)
- IER3IP1 (immediate early response 3 interacting protein 1)
- IGF2R (insulin like growth factor 2 receptor)
- IGFALS (insulin like growth factor binding protein acid labile subunit)
- IGHM (immunoglobulin heavy constant mu)
- IL22RA1 (interleukin 22 receptor subunit alpha 1)
- INF2 (inverted formin 2)
- INPP5B (inositol polyphosphate-5-phosphatase B)
- IQGAP1 (IQ motif containing GTPase activating protein 1)
- ITGA2 (integrin subunit alpha 2)
- ITGA8 (integrin subunit alpha 8)
- ITIH4 (inter-alpha-trypsin inhibitor heavy chain 4)
- KCND3 (potassium voltage-gated channel subfamily D member 3)
- KCNK15 (potassium two pore domain channel subfamily K member 15)
- KCNQ2 (potassium voltage-gated channel subfamily Q member 2)
- KLHDC8A (kelch domain containing 8A)
- KNL1 (kinetochore scaffold 1)
- LGR4 (leucine rich repeat containing G protein-coupled receptor 4)
- LHCGR (luteinizing hormone/choriogonadotropin receptor)
- LYST (lysosomal trafficking regulator)
- MAPRE3 (microtubule associated protein RP/EB family member 3)
- MSX1 (msh homeobox 1)
- NEU2 (neuraminidase 2)
- NOP14-AS1 (NOP14 antisense RNA 1)
- NOTCH2 (notch receptor 2)
- NPAS1 (neuronal PAS domain protein 1)
- NPY (neuropeptide Y)
- NPY6RP (neuropeptide Y receptor Y6, pseudogene)
- NR0B1 (nuclear receptor subfamily 0 group B member 1)
- NR0B2 (nuclear receptor subfamily 0 group B member 2)
- NR3C1 (nuclear receptor subfamily 3 group C member 1)
- NR3C2 (nuclear receptor subfamily 3 group C member 2)
- NRXN2 (neurexin 2)
- OGT (O-linked N-acetylglucosamine (GlcNAc) transferase)
- P2RX5 (purinergic receptor P2X 5)
- PDE6G (phosphodiesterase 6G)
- PGM5 (phosphoglucomutase 5)
- PHC1 (polyhomeotic homolog 1)
- PIN1P1 (peptidylprolyl cis/trans isomerase, NIMA-interacting 1 pseudogene 1)
- PPFIBP2 (PPFIB scaffold protein 2)
- PPIA (peptidylprolyl isomerase A)
- PPP1R7 (protein phosphatase 1 regulatory subunit 7)
- PRKCI (protein kinase C iota)
- PRL (prolactin)
- PROM1 (prominin 1)
- PRPF18 (pre-mRNA processing factor 18)
- PRR16 (proline rich 16)
- PTMA (prothymosin alpha)
- REEP4 (receptor accessory protein 4)
- RETSAT (retinol saturase)
- SLC25A4 (solute carrier family 25 member 4)
- SMYD3 (SET and MYND domain containing 3)
- TBC1D1 (TBC1 domain family member 1)
- TBXA2R (thromboxane A2 receptor)
- TEDC2 (tubulin epsilon and delta complex 2)
- TFCP2 (transcription factor CP2)
- TGFB2 (transforming growth factor beta 2)
- TGM2 (transglutaminase 2)
- TM4SF1 (transmembrane 4 L six family member 1)
- TMEM156 (transmembrane protein 156)
- TRPM3 (transient receptor potential cation channel subfamily M member 3)
- UCP3 (uncoupling protein 3)
- WWC2 (WW and C2 domain containing 2)
- XK (X-linked Kx blood group antigen, Kell and VPS13A binding protein)
- ZBTB24 (zinc finger and BTB domain containing 24)
- ZKSCAN4 (zinc finger with KRAB and SCAN domains 4)
- ZNF148 (zinc finger protein 148)
- ZNF493 (zinc finger protein 493)
- ZNF512B (zinc finger protein 512B)
- ZNF821 (zinc finger protein 821)

Down-regulated or lower (168):
ABCD2, ABCF1, ACAA1, ACO2, ACTB, ADAM23, ADCK2, ADCY10, AKAP13, ANKRD36BP2, ANXA5, AP3S2, APEH, APOE, AQP4, ARG2, ARHGAP25, ARHGAP32, ARIH2, ARL4D, ASB1, ATP2C1, ATP8B4, ATXN7L1, AVPR1A,
BAD, BCAT2, BMP15, BNC2, BNIP3L, BTG3, C3, C6orf120, CA12, CACNB1, CALM1, CASP3, CBR3, CCDC198, CCDC40, CCDC47, CCL5, CCN2, CCND3, CD3G, CD6, CD86, CDC25B, CDH1, CDHR1,
CEACAM5, CENPC, CHI3L1, CHIC2, CHRNA5, CLDN9, CLEC16A, CNTLN, COPZ2, COQ8A, CSPP1, CTF1, CTRL, CYLD, CYP27B1, CYP3A5, CYP4A11, CYRIA, DAXX, DCP1A, DDB2, DDX19A, DEPDC5, DMAC2L, DMD,
DNAI2, DNAJA3, DNAL4, DNALI1, DPP3, DR1, DSG2, EED, EGFL6, ELAC1, ELAVL1, ELF5, EML3, ERVMER34-1, FBXL12, FBXW2, FERMT2, FKBP4, FKBPL, FOLR1, GFER, GK, GNAS, GNAT1, GNG11,
GNPDA1, GPM6A, GTF2E2, GULP1, HAMP, HCG4B, HDGFL3, HFE, HIKESHI, HLA-C, HR, HROB, HSPH1, ICAM1, ICAM3, IGHM, IGSF9B, JADE2, JMJD6, JPT2, KAT6A, KHDC4, KIF14, KLHL21, KXD1,
MAP2K5, MELK, METRN, MNAT1, NNT, NOSIP, NRG1, NUSAP1, OXA1L, PHGDH, PLOD2, PLP1, PLSCR4, PLXNA1, PPAT, PSMD2, PSMD9, PSME2, PTK2B, PXDC1, RFC2, RHOV, RPN1, SGCB, SKIC2,
SLC19A4P, SLC22A1, SLC25A14, SMIM8, SMNDC1, SORBS3, SPAG7, SRGN, SSTR3, STAT3, STAT5B, TASOR2, TIMP2, TLCD3A, TMCO1, TMEM97, USP1, USP14
